Gene list: TMEM209
Organism: Homo sapiens
Source: Harmonizome dataset CM4AI KOLF21J CRISPRi Gene Perturbation Atlas
Set type: gene perturbation
Association: gene-gene perturbation associations by differential expression of gene A following perturbation of gene B
Measurement: gene expression by RNA-seq
transmembrane protein 209.  (NCBI Entrez Gene Database, 84928)

Increased expression (238):
PGAM4, TRIM72, TRIM74, SLC5A12, TRPV6, TRPV5, ADAMTSL2, ABCG4, SNPH, MS4A15, UBA7, FLI1, OPRL1, ADRB2, MUC1, HES7, HES3, OSGIN1, CES5A, DSG3, MSC, CHGB, NFAM1, TRIM42, CCDC38,
LGI1, HIC1, SLC22A7, SAXO2, PCDHGA12, TPRX1, SCIN, ZC2HC1B, GHRH, CACNG3, DKK2, NMUR2, MPP4, IDUA, FAM216B, CORO6, MPO, SLC39A10, ATG4A, HMX1, AIPL1, MAP2K4, CHRNB4, NLRP6, KLRK1,
ACKR5, TEDC1, CFAP65, PSPN, HAO2, GOLGA6L10, FMO1, TAF9B, MUSTN1, TMPRSS7, IMPG1, AJM1, RNF227, CIMIP2C, NOTCH2NLB, CIMAP1B, CCDC194, GREP1, SMIM31, CFAP73, CIBAR2, JHY, MARCHF9, C15orf62, HTR3E,
C7orf57, TMEM229B, SOX21, ATP13A5, CPED1, SLC22A10, MAP3K6, PLVAP, HRH4, ELF4, ABCC3, PCDHA7, PTPRQ, PRR4, MYH15, GZMM, ADGRG1, IL31RA, CD48, CLIP4, CYP2F1, C1orf87, PCDHB10, IL11RA, FOXG1,
LRRC46, JSRP1, TBC1D10C, FBP1, HMGCS2, GABRR1, KCTD21, CGB2, C2CD4D, PCDHGA2, OR10R2, FAM222A, GFI1B, TMEM132D, CST4, GSTT2B, LYG2, KCNS1, CRYBB3, PKHD1L1, QNG1, COL17A1, GRIN3B, INSL6, SPTA1,
ESPNL, PCDH20, CNGB1, TEX26, FCER1G, LY6G6C, CRTAM, EFCAB12, FLRT3, ALS2CL, PCDHA13, ASTL, CFAP47, EDN3, HLA-DOB, TH, PSG3, RGS4, ITGAL, MFSD6L, AQP1, POTEI, F13A1, MT1A, EPX,
NUTM2B, CD177, DOC2B, PRSS50, SPATA32, CACNA2D4, DUOXA1, KPNA7, VAX1, IL33, SLCO1C1, ACAN, A1CF, ALLC, ABCD2, C22orf15, GPR21, SLC2A9, ABI3BP, VASN, ATP11C, POLR2J, ID4, ADCY10, DIABLO,
C19orf18, CHST1, CA11, FMN2, AFAP1, PDE4C, MPHOSPH10, TCF12, MT2A, C1S, RAB9B, SWT1, FAM107A, GNAT2, SECISBP2L, FADS2, CALD1, MAP6, TNC, ZNF532, SCUBE2, RSPH10B2, ORAI2, DRAP1, TDRD3,
SCAF8, TMEM108, CEBPB, DSTYK, NDUFAF5, RHOXF1, HADHA, CFAP46, LBH, KDELR1, LETM1, B2M, KLF3, ZFP1, DDIT3, CYP7B1, AKR1C1, PLA2G4A, APOBEC3B, ACBD4, TAF15, JPH2, BASP1, NME3, PAWR,
CCDC51, BTBD2, AOC2, MRPS23, CHCHD1, KMT2D, NDUFV2, KLF8, CRYM, ZNF511, SNTA1, PERP, DNA2

Decreased expression (149):
TMEM209, CSPG5, DTNBP1, ZFP2, TNFRSF10A, S1PR3, TTPAL, CFAP91, HSD17B11, ZNF674, MOXD1, COL5A1, IL6ST-DT, PLAC8L1, H4C2, PIK3IP1, C1QL2, ADRA1A, HSPB6, DNAJB7, IFIH1, BLOC1S3, ELFN1, USP2, KY,
NBPF10, KCNK13, MYZAP, ETNPPL, SLC22A6, LRRC26, ENTPD2, DNAI1, CORT, CTRL, ADGRL4, DRICH1, CNR1, ZBTB7C, DPEP1, SLC5A11, B3GALT2, FAM181B, CYP27B1, HOGA1, IAPP, RASSF9, MYCT1, LOC124906010, SPMAP2L,
LINC02798, NALCN, EGR1, UBTD1, NCAPH, POPDC1, VPS41, H2BC18, FAM3A, WNK2, ALG3, ABCC4, MUL1, ATP13A2, TDRD7, CBX6, PREB, ZNF121, PRIMA1, NAALADL1, SLC17A5, ERG, APOL2, VPS9D1, C11orf98,
RFTN1, CRIPTO3, ALYREF, SARAF, STK38L, PCSK2, FEM1B, PARD6G, BAIAP2L1, MED17, AFAP1L1, RIC8B, COL6A1, SMC2, SPON1, PRKAR2A, KAT14, SCN2A, CADM4, PRSS3, WNT5B, KCNC1, SEC16A, HCFC1, PWWP3A,
EHMT1, GRIA1, TNKS, EFNB1, MARCHF4, UNC93B1, RCN3, ACOXL, ZC3H6, MSL2, DCHS2, MMP9, PPP2R1A, RBL1, TMEM70, GTF2B, HTR1A, NT5C3A, ORAI1, MRPL49, PIGX, IPO8, TMTC2, NEK7, RAB18,
RPS19BP1, C2orf15, SESTD1, GLYATL1, GNG7, HSPH1, POLD1, SH3GL3, KCNJ14, SPRY1, DTNB, SBK1, SLC18A2, BMP6, ZNF775, MRPL42, SNAP23, TIAM1, NFIB, ZMAT2, DTYMK, PDE8A, CA2, PAK5
